Set: fenspiride-1422
Species: Homo sapiens
Database: Harmonizome dataset CMAP Signatures of Differentially Expressed Genes for Small Molecules
Set type: small molecule perturbation
Association: gene-small molecule associations by differential expression of gene following small molecule perturbation
Measurement: gene expression by microarray

Increased expression (99):
TBL3 CYP2A7 IL1RAP EHD1 ELMO2 PPP1R10 RAB6B FGD1 MECP2 ZNF460 DIO2 IRF2BP1 TBC1D22A CD79A BCL7A NEDD8 KRI1 CDHR2 EEIG1 HTRA2 SPINT1 BSCL2 JRK THBS3 LRRK1
MIIP CSN2 PACS2 NCAPH2 MAPK13 KCNJ5 CTIF APOM DEF8 PSG4 CYP27A1 SRD5A1 NIPAL2 FN1 GNRH2 HLA-DOA NMRK2 FKBP9 SLC25A22 CCDC177 KIR3DX1 SLC22A7 DGCR8 PDS5B CSAD
SMAD5 SULT1B1 ERN2 GP2 SPTB NPEPL1 LINC03124 URI1 LZTS1 TRAPPC14 PCOTH PRDM2 TP63 OCRL TUBD1 ARHGAP33 LOC647070 NSD1 HEXA TCAF1 CYP2A6 PADI4 PPP1R3D ABCD4 MAPKBP1
NELL2 TRIP10 E2F4 PIP4K2B TNK1 ABCA2 MAP4 OR2H2 SENP3 PLEK2 ACAN ATG4B TMEM161A SKA1 MAP2K3 NDRG2 CD70 SPIDR CHRNG CEACAM4 GNG3 AP1S1 IDH3G PENK

Decreased expression (100):
- ACAP2 (ArfGAP with coiled-coil, ankyrin repeat and PH domains 2)
- AGPS (alkylglycerone phosphate synthase)
- AHR (aryl hydrocarbon receptor)
- AP1AR (adaptor related protein complex 1 associated regulatory protein)
- ARMC7 (armadillo repeat containing 7)
- ATF1 (activating transcription factor 1)
- AZI2 (5-azacytidine induced 2)
- BCL10 (BCL10 immune signaling adaptor)
- BLVRB (biliverdin reductase B)
- C1D (C1D nuclear receptor corepressor)
- C3AR1 (complement C3a receptor 1)
- CCDC6 (coiled-coil domain containing 6)
- CERT1 (ceramide transporter 1)
- CORO2A (coronin 2A)
- CPOX (coproporphyrinogen oxidase)
- CRTAP (cartilage associated protein)
- CTSK (cathepsin K)
- DBF4 (DBF4-CDC7 kinase regulatory subunit)
- DCUN1D2 (defective in cullin neddylation 1 domain containing 2)
- DERL2 (derlin 2)
- DNA2 (DNA replication helicase/nuclease 2)
- DNAJA4 (DnaJ heat shock protein family (Hsp40) member A4)
- DNAJB14 (DnaJ heat shock protein family (Hsp40) member B14)
- DNAJB6 (DnaJ heat shock protein family (Hsp40) member B6)
- DNAJC24 (DnaJ heat shock protein family (Hsp40) member C24)
- DTWD1 (DTW motif tRNA-uridine aminocarboxypropyltransferase 1)
- EIF2AK2 (eukaryotic translation initiation factor 2 alpha kinase 2)
- FAM3C (FAM3 metabolism regulating signaling molecule C)
- FANCF (FA complementation group F)
- FBXL4 (F-box and leucine rich repeat protein 4)
- GALNT11 (polypeptide N-acetylgalactosaminyltransferase 11)
- GALNT6 (polypeptide N-acetylgalactosaminyltransferase 6)
- GCNT1 (glucosaminyl (N-acetyl) transferase 1)
- GPR183 (G protein-coupled receptor 183)
- GSTCD (glutathione S-transferase C-terminal domain containing)
- H1-2 (H1.2 linker histone, cluster member)
- H2BC12L (H2B clustered histone 12 like)
- HERC5 (HECT and RLD domain containing E3 ubiquitin protein ligase 5)
- HSPA4L (heat shock protein family A (Hsp70) member 4 like)
- IFNA17 (interferon alpha 17)
- ITFG1 (integrin alpha FG-GAP repeat containing 1)
- KIFAP3 (kinesin associated protein 3)
- KLF13 (KLF transcription factor 13)
- LOC642236
- LRP5L (LDL receptor related protein 5 like (pseudogene))
- LTN1 (listerin E3 ubiquitin protein ligase 1)
- MAGT1 (magnesium transporter 1)
- METRN (meteorin, glial cell differentiation regulator)
- MIS18BP1 (MIS18 binding protein 1)
- MLYCD (malonyl-CoA decarboxylase)
- MMACHC (metabolism of cobalamin associated C)
- MNS1 (meiosis specific nuclear structural 1)
- MOB3B (MOB kinase activator 3B)
- MPP3 (MAGUK p55 scaffold protein 3)
- MTG1 (mitochondrial ribosome associated GTPase 1)
- NAA16 (N-alpha-acetyltransferase 16, NatA auxiliary subunit)
- NCAPH (non-SMC condensin I complex subunit H)
- NDUFB6 (NADH:ubiquinone oxidoreductase subunit B6)
- NHLRC2 (NHL repeat containing 2)
- OXR1 (oxidation resistance 1)
- PAK1IP1 (PAK1 interacting protein 1)
- PAQR3 (progestin and adipoQ receptor family member 3)
- PCSK1N (proprotein convertase subtilisin/kexin type 1 inhibitor)
- PHKG2 (phosphorylase kinase catalytic subunit gamma 2)
- PLCD1 (phospholipase C delta 1)
- PRELID3B (PRELI domain containing 3B)
- PRMT3 (protein arginine methyltransferase 3)
- PRPF39 (pre-mRNA processing factor 39)
- PUS7L (pseudouridine synthase 7 like)
- RAB3IL1 (RAB3A interacting protein like 1)
- RHPN1-AS1 (RHPN1 antisense RNA 1)
- RPL39L (ribosomal protein L39 like)
- RPS4Y1 (ribosomal protein S4 Y-linked 1)
- RRN3 (RNA polymerase I transcription factor RRN3)
- RSF1 (remodeling and spacing factor 1)
- RWDD3 (RWD domain containing 3)
- SAC3D1 (SAC3 domain containing 1)
- SELP (selectin P)
- SIAH2 (siah E3 ubiquitin protein ligase 2)
- SLC26A6 (solute carrier family 26 member 6)
- SMAD7 (SMAD family member 7)
- SMNDC1 (survival motor neuron domain containing 1)
- SMU1 (SMU1 DNA replication regulator and spliceosomal factor)
- SPIN1 (spindlin 1)
- SPP1 (secreted phosphoprotein 1)
- STIMATE (STIM activating enhancer)
- TAC3 (tachykinin precursor 3)
- TCTN2 (tectonic family member 2)
- TMA16 (translation machinery associated 16 homolog)
- TMEM14B (transmembrane protein 14B)
- TMEM158 (transmembrane protein 158)
- TTC23 (tetratricopeptide repeat domain 23)
- WASF1 (WASP family member 1)
- WDR5B (WD repeat domain 5B)
- ZEB2 (zinc finger E-box binding homeobox 2)
- ZNF124 (zinc finger protein 124)
- ZNF180 (zinc finger protein 180)
- ZNF282 (zinc finger protein 282)
- ZNF302 (zinc finger protein 302)
- ZNF408 (zinc finger protein 408)
